Organism: Homo sapiens
Source: Harmonizome dataset LINCS L1000 CMAP Signatures of Differentially Expressed Genes for Small Molecules
Set type: small molecule perturbation
Association: gene-small molecule associations by differential expression of gene following small molecule perturbation
Measurement: gene expression by L1000 assay

Increased expression (28):
- 1060P11.3
- ACKR3 (atypical chemokine receptor 3)
- ADGRF5 (adhesion G protein-coupled receptor F5)
- ADGRL4 (adhesion G protein-coupled receptor L4)
- BGN (biglycan)
- CAV1 (caveolin 1)
- CD14 (CD14 molecule)
- CD93 (CD93 molecule)
- CISD1 (CDGSH iron sulfur domain 1)
- CORO1A (coronin 1A)
- CYP4B1 (cytochrome P450 family 4 subfamily B member 1)
- ETS2 (ETS proto-oncogene 2, transcription factor)
- GIMAP6 (GTPase, IMAP family member 6)
- GUCY1A1 (guanylate cyclase 1 soluble subunit alpha 1)
- IFNAR1 (interferon alpha and beta receptor subunit 1)
- IGFBP5 (insulin like growth factor binding protein 5)
- IGL (immunoglobulin lambda locus)
- MICAL2 (microtubule associated monooxygenase, calponin and LIM domain containing 2)
- MMP9 (matrix metallopeptidase 9)
- PECAM1 (platelet and endothelial cell adhesion molecule 1)
- PLN (phospholamban)
- PON3 (paraoxonase 3)
- RGCC (regulator of cell cycle)
- RUBCNL (rubicon like autophagy enhancer)
- SPARCL1 (SPARC like 1)
- SULF1 (sulfatase 1)
- THBS2 (thrombospondin 2)
- TMEM176B (transmembrane protein 176B)

Decreased expression (12):
IGFBP6 KRT17 PLAGL1 TM9SF3 CHPT1 SERPINA3 SLC27A2 TGFBR2 AKAP7 SRC TOX3 KRT6B

Set: BRD-K59273480_3-methyl-1-(5-oxohexyl)-7-propyl-1H-purine-2,6(3H,7H)-dione HOC-1_VCAP_6.0_h_10.0_um
